AZD-7648_SW 900
Homo sapiens, Harmonizome dataset Tahoe Therapeutics Tahoe 100M Perturbation Atlas

AZD-7648 perturbation in SW 900 cell line (Tahoe Therapeutics)

Set type: drug perturbation
Association: gene-drug perturbation associations by differential expression of gene following drug perturbation
Measurement: gene expression by RNA-seq

Increased expression (100):
- ASPH (aspartate beta-hydroxylase)
- HSP90AA1 (heat shock protein 90 alpha family class A member 1)
- NR3C1 (nuclear receptor subfamily 3 group C member 1)
- STC2 (stanniocalcin 2)
- AKAP12 (A-kinase anchoring protein 12)
- LOC102724023 (glutamine amidotransferase class 1 domain containing 3B)
- APLP2 (amyloid beta precursor like protein 2)
- ATP2B1 (ATPase plasma membrane Ca2+ transporting 1)
- MT2A (metallothionein 2A)
- PITPNC1 (phosphatidylinositol transfer protein cytoplasmic 1)
- RPS6 (ribosomal protein S6)
- RUNX1 (RUNX family transcription factor 1)
- TBC1D8 (TBC1 domain family member 8)
- CD109 (CD109 molecule)
- NDRG1 (N-myc downstream regulated 1)
- PPP1R15A (protein phosphatase 1 regulatory subunit 15A)
- RAI14 (retinoic acid induced 14)
- DCBLD2 (discoidin, CUB and LCCL domain containing 2)
- RPS12 (ribosomal protein S12)
- ITGA2 (integrin subunit alpha 2)
- ENO2 (enolase 2)
- B2M (beta-2-microglobulin)
- TMED9 (transmembrane p24 trafficking protein 9)
- SFTPA2 (surfactant protein A2)
- GOLGB1 (golgin B1)
- MYOF (myoferlin)
- CRIM1 (cysteine rich transmembrane BMP regulator 1)
- GPATCH2L (G-patch domain containing 2 like)
- DSTN (destrin, actin depolymerizing factor)
- ZSWIM6 (zinc finger SWIM-type containing 6)
- NPM1 (nucleophosmin 1)
- HIVEP2 (HIVEP zinc finger 2)
- VEGFA (vascular endothelial growth factor A)
- IFI27 (interferon alpha inducible protein 27)
- PLOD2 (procollagen-lysine,2-oxoglutarate 5-dioxygenase 2)
- NFE2L2 (NFE2 like bZIP transcription factor 2)
- ZFP36L1 (ZFP36 like 1 zinc finger CCCH-type)
- LMNA (lamin A/C)
- FOSB (FosB proto-oncogene, AP-1 transcription factor subunit)
- RPL37A (ribosomal protein L37a)
- HIPK2 (homeodomain interacting protein kinase 2)
- RPS3 (ribosomal protein S3)
- TIPARP (TCDD inducible poly(ADP-ribose) polymerase)
- SLC2A3 (solute carrier family 2 member 3)
- SEPTIN9 (septin 9)
- EZR (ezrin)
- NPAS2 (neuronal PAS domain protein 2)
- SHB (SH2 domain containing adaptor protein B)
- LIMCH1 (LIM and calponin homology domains 1)
- BOD1L1 (biorientation of chromosomes in cell division 1 like 1)
- TXNIP (thioredoxin interacting protein)
- ERRFI1 (ERBB receptor feedback inhibitor 1)
- RACK1 (receptor for activated C kinase 1)
- GOLGA4 (golgin A4)
- KTN1 (kinectin 1)
- EIF5B (eukaryotic translation initiation factor 5B)
- HSPA8 (heat shock protein family A (Hsp70) member 8)
- HSP90AB1 (heat shock protein 90 alpha family class B member 1)
- RPL18 (ribosomal protein L18)
- CREB3L2 (cAMP responsive element binding protein 3 like 2)
- HNRNPA2B1 (heterogeneous nuclear ribonucleoprotein A2/B1)
- TAPBP (TAP binding protein)
- TTC19 (tetratricopeptide repeat domain 19)
- RPS8 (ribosomal protein S8)
- AKAP9 (A-kinase anchoring protein 9)
- PLIN2 (perilipin 2)
- TMEM156 (transmembrane protein 156)
- RBPMS (RNA binding protein, mRNA processing factor)
- PCM1 (pericentriolar material 1)
- TPM3 (tropomyosin 3)
- TTC3 (tetratricopeptide repeat domain 3)
- SLC38A2 (solute carrier family 38 member 2)
- ESYT2 (extended synaptotagmin 2)
- UBXN4 (UBX domain protein 4)
- ELF3 (E74 like ETS transcription factor 3)
- FAT1 (FAT atypical cadherin 1)
- LMO7 (LIM domain 7)
- EXT1 (exostosin glycosyltransferase 1)
- ATP1B1 (ATPase Na+/K+ transporting subunit beta 1)
- RSRC2 (arginine and serine rich coiled-coil 2)
- ANKRD12 (ankyrin repeat domain 12)
- SRRM1 (serine and arginine repetitive matrix 1)
- PALLD (palladin, cytoskeletal associated protein)
- TRIO (trio Rho guanine nucleotide exchange factor)
- LDHA (lactate dehydrogenase A)
- MB21D2 (Mab-21 domain containing 2)
- AHRR (aryl hydrocarbon receptor repressor)
- SRRM2 (serine/arginine repetitive matrix 2)
- BNIP3L (BCL2 interacting protein 3 like)
- MYH9 (myosin heavy chain 9)
- SYNJ2 (synaptojanin 2)
- SPATS2L (spermatogenesis associated serine rich 2 like)
- WBP11 (WW domain binding protein 11)
- BDP1 (BDP1 general transcription factor IIIB subunit)
- LTBP1 (latent transforming growth factor beta binding protein 1)
- BHLHE40 (basic helix-loop-helix family member e40)
- NXN (nucleoredoxin)
- SPTBN1 (spectrin beta, non-erythrocytic 1)
- AGPAT4 (1-acylglycerol-3-phosphate O-acyltransferase 4)
- CPEB4 (cytoplasmic polyadenylation element binding protein 4)

Decreased expression (100):
- FN1 (fibronectin 1)
- GAPDH (glyceraldehyde-3-phosphate dehydrogenase)
- PTGS2 (prostaglandin-endoperoxide synthase 2)
- HSPA5 (heat shock protein family A (Hsp70) member 5)
- CANX (calnexin)
- NAMPT (nicotinamide phosphoribosyltransferase)
- CYP1B1 (cytochrome P450 family 1 subfamily B member 1)
- HSP90B1 (heat shock protein 90 beta family member 1)
- HIF1A (hypoxia inducible factor 1 subunit alpha)
- NRG1 (neuregulin 1)
- CXCL8 (C-X-C motif chemokine ligand 8)
- RBPJ (recombination signal binding protein for immunoglobulin kappa J region)
- TPT1 (tumor protein, translationally-controlled 1)
- RPS24 (ribosomal protein S24)
- AHR (aryl hydrocarbon receptor)
- SOD2 (superoxide dismutase 2)
- UBC (ubiquitin C)
- SEC31A (SEC31 homolog A, COPII component)
- S100A6 (S100 calcium binding protein A6)
- OSMR (oncostatin M receptor)
- NEK7 (NIMA related kinase 7)
- ERO1A (endoplasmic reticulum oxidoreductase 1 alpha)
- COG5 (component of oligomeric golgi complex 5)
- FTH1 (ferritin heavy chain 1)
- SMOX (spermine oxidase)
- BIRC6 (baculoviral IAP repeat containing 6)
- OGA (O-GlcNAcase)
- ZFAND3 (zinc finger AN1-type containing 3)
- SPAG9 (sperm associated antigen 9)
- RPLP1 (ribosomal protein lateral stalk subunit P1)
- P4HB (prolyl 4-hydroxylase subunit beta)
- SUCO (SUN domain containing ossification factor)
- TAS2R14 (taste 2 receptor member 14)
- RERE (arginine-glutamic acid dipeptide repeats)
- POLR2A (RNA polymerase II subunit A)
- RPS27A (ribosomal protein S27a)
- RAP1B (RAP1B, member of RAS oncogene family)
- TBL1XR1 (TBL1X/Y related 1)
- TFG (trafficking from ER to golgi regulator)
- ARF1 (ARF GTPase 1)
- LCORL (ligand dependent nuclear receptor corepressor like)
- DENND5B (DENN domain containing 5B)
- ZNF292 (zinc finger protein 292)
- FAM20C (FAM20C golgi associated secretory pathway kinase)
- SEC23A (SEC23 homolog A, COPII component)
- HLA-B (major histocompatibility complex, class I, B)
- ACSL3 (acyl-CoA synthetase long chain family member 3)
- IRAK3 (interleukin 1 receptor associated kinase 3)
- CALU (calumenin)
- TMEM165 (transmembrane protein 165)
- SQSTM1 (sequestosome 1)
- ETNK1 (ethanolamine kinase 1)
- PLEKHB2 (pleckstrin homology domain containing B2)
- ETV6 (ETS variant transcription factor 6)
- RASSF8 (Ras association domain family member 8)
- GPCPD1 (glycerophosphocholine phosphodiesterase 1)
- RHEB (Ras homolog, mTORC1 binding)
- MON2 (MON2 regulator of endosome-to-Golgi trafficking)
- COPA (coat protein complex I subunit alpha)
- VCL (vinculin)
- NT5C2 (5'-nucleotidase, cytosolic II)
- ZC3HAV1 (zinc finger CCCH-type containing, antiviral 1)
- TENT2 (terminal nucleotidyltransferase 2)
- CTSD (cathepsin D)
- SLC25A37 (solute carrier family 25 member 37)
- SLC25A36 (solute carrier family 25 member 36)
- IER3 (immediate early response 3)
- LOX (lysyl oxidase)
- ACBD3 (acyl-CoA binding domain containing 3)
- GLIS3 (GLIS family zinc finger 3)
- MARCHF6 (membrane associated ring-CH-type finger 6)
- AEBP2 (AE binding protein 2)
- ZNF207 (zinc finger protein 207)
- RPS6KC1 (ribosomal protein S6 kinase C1)
- GNAS (GNAS complex locus)
- KDM3A (lysine demethylase 3A)
- CTNND1 (catenin delta 1)
- B4GALT5 (beta-1,4-galactosyltransferase 5)
- PTPN12 (protein tyrosine phosphatase non-receptor type 12)
- CLINT1 (clathrin interactor 1)
- RAD21 (RAD21 cohesin complex component)
- YTHDF3 (YTH N6-methyladenosine RNA binding protein F3)
- PAN3 (poly(A) specific ribonuclease subunit PAN3)
- PHLDA1 (pleckstrin homology like domain family A member 1)
- PLEKHA5 (pleckstrin homology domain containing A5)
- RPL23 (ribosomal protein L23)
- RPS20 (ribosomal protein S20)
- TM9SF3 (transmembrane 9 superfamily member 3)
- RPS16 (ribosomal protein S16)
- PELO (pelota mRNA surveillance and ribosome rescue factor)
- MARK3 (microtubule affinity regulating kinase 3)
- FOXO3 (forkhead box O3)
- FBXO34 (F-box protein 34)
- WDR26 (WD repeat domain 26)
- FBXO28 (F-box protein 28)
- USP34 (ubiquitin specific peptidase 34)
- EEF2 (eukaryotic translation elongation factor 2)
- ERN1 (endoplasmic reticulum to nucleus signaling 1)
- SCLT1 (sodium channel and clathrin linker 1)
- PDE4D (phosphodiesterase 4D)
